Gene list: GW 441756
Species: Homo sapiens
Database: Harmonizome dataset DeepCoverMOA Drug Mechanisms of Action
Link: https://pubchem.ncbi.nlm.nih.gov/compound/9943465
Set type: drug perturbation
Association: gene-small molecule associations by differential expression of gene following small molecule perturbation
Measurement: protein expression by mass spectrometry

High expression (98):
- ANKRD24 (ankyrin repeat domain 24)
- ZSCAN32 (zinc finger and SCAN domain containing 32)
- ARHGAP44 (Rho GTPase activating protein 44)
- ALPK3 (alpha kinase 3)
- CYP1A1 (cytochrome P450 family 1 subfamily A member 1)
- ITGA1 (integrin subunit alpha 1)
- FBRSL1 (fibrosin like 1)
- SASH1 (SAM and SH3 domain containing 1)
- NAV3 (neuron navigator 3)
- ADGRF1 (adhesion G protein-coupled receptor F1)
- PCSK9 (proprotein convertase subtilisin/kexin type 9)
- TNFRSF6B (TNF receptor superfamily member 6b)
- RPL36AL (ribosomal protein L36a like)
- GALNT5 (polypeptide N-acetylgalactosaminyltransferase 5)
- EVI5L (ecotropic viral integration site 5 like)
- FOSL1 (FOS like 1, AP-1 transcription factor subunit)
- SEC24D (SEC24 homolog D, COPII component)
- MLPH (melanophilin)
- HID1 (HID1 domain containing)
- TMEM200A (transmembrane protein 200A)
- TRIB3 (tribbles pseudokinase 3)
- SYTL3 (synaptotagmin like 3)
- NUCB2 (nucleobindin 2)
- SLC15A4 (solute carrier family 15 member 4)
- HIPK2 (homeodomain interacting protein kinase 2)
- PRELID1 (PRELI domain containing 1)
- TPM4 (tropomyosin 4)
- EREG (epiregulin)
- TNFRSF10D (TNF receptor superfamily member 10d)
- PCLAF (PCNA clamp associated factor)
- DYNLT2B (dynein light chain Tctex-type 2B)
- NR1D1 (nuclear receptor subfamily 1 group D member 1)
- HAS3 (hyaluronan synthase 3)
- CREB3L2 (cAMP responsive element binding protein 3 like 2)
- NES (nestin)
- CCN3 (cellular communication network factor 3)
- SPRY4 (sprouty RTK signaling antagonist 4)
- CDC6 (cell division cycle 6)
- F3 (coagulation factor III, tissue factor)
- SCD (stearoyl-CoA desaturase)
- GAS6 (growth arrest specific 6)
- ARHGEF3 (Rho guanine nucleotide exchange factor 3)
- PTPRD (protein tyrosine phosphatase receptor type D)
- SEMA7A (semaphorin 7A (JohnMiltonHagen blood group))
- ZBTB14 (zinc finger and BTB domain containing 14)
- HSBP1 (heat shock factor binding protein 1)
- FAM53C (family with sequence similarity 53 member C)
- ACAP3 (ArfGAP with coiled-coil, ankyrin repeat and PH domains 3)
- SATB2 (SATB homeobox 2)
- HEXIM2 (HEXIM P-TEFb complex subunit 2)
- TMEM39A (transmembrane protein 39A)
- UBE2C (ubiquitin conjugating enzyme E2 C)
- BCAR3 (BCAR3 adaptor protein, NSP family member)
- PFDN4 (prefoldin subunit 4)
- SAMD9 (sterile alpha motif domain containing 9)
- ZNF275 (zinc finger protein 275)
- LDLR (low density lipoprotein receptor)
- GPRC5C (G protein-coupled receptor class C group 5 member C)
- SPINT2 (serine peptidase inhibitor, Kunitz type 2)
- HNRNPA1 (heterogeneous nuclear ribonucleoprotein A1)
- ANKRD13C (ankyrin repeat domain 13C)
- GLRX (glutaredoxin)
- FADS1 (fatty acid desaturase 1)
- HMGCS1 (3-hydroxy-3-methylglutaryl-CoA synthase 1)
- ZNF428 (zinc finger protein 428)
- APLP1 (amyloid beta precursor like protein 1)
- RAET1G (retinoic acid early transcript 1G)
- GEM (GTP binding protein overexpressed in skeletal muscle)
- FBXO44 (F-box protein 44)
- ALDH1A3 (aldehyde dehydrogenase 1 family member A3)
- FNDC3B (fibronectin type III domain containing 3B)
- SOX13 (SRY-box transcription factor 13)
- CADPS2 (calcium dependent secretion activator 2)
- MAT1A (methionine adenosyltransferase 1A)
- CCDC110 (coiled-coil domain containing 110)
- SGK3 (serum/glucocorticoid regulated kinase family member 3)
- TPM2 (tropomyosin 2)
- FBXO17 (F-box protein 17)
- SLC38A10 (solute carrier family 38 member 10)
- FRRS1 (ferric chelate reductase 1)
- AEN (apoptosis enhancing nuclease)
- FAR1 (fatty acyl-CoA reductase 1)
- CHCHD2P9 (coiled-coil-helix-coiled-coil-helix domain containing 2 pseudogene 9)
- TPM3 (tropomyosin 3)
- MT2A (metallothionein 2A)
- ANTXR2 (ANTXR cell adhesion molecule 2)
- CRCP (CGRP receptor component)
- TNS4 (tensin 4)
- MCTP2 (multiple C2 and transmembrane domain containing 2)
- PHLDA2 (pleckstrin homology like domain family A member 2)
- MANF (mesencephalic astrocyte derived neurotrophic factor)
- PJA1 (praja ring finger ubiquitin ligase 1)
- ZUP1 (zinc finger containing ubiquitin peptidase 1)
- FAIM (Fas apoptotic inhibitory molecule)
- SEMA4B (semaphorin 4B)
- AMOTL1 (angiomotin like 1)
- TYRO3 (TYRO3 protein tyrosine kinase)
- RAB5IF (RAB5 interacting factor)

Low expression (100):
- BCAM (basal cell adhesion molecule (Lutheran blood group))
- AHR (aryl hydrocarbon receptor)
- F10 (coagulation factor X)
- FOXO1 (forkhead box O1)
- PIP (prolactin induced protein)
- PLOD2 (procollagen-lysine,2-oxoglutarate 5-dioxygenase 2)
- FGFBP1 (fibroblast growth factor binding protein 1)
- NPTXR (neuronal pentraxin receptor)
- DNAH12 (dynein axonemal heavy chain 12)
- PSIP1 (PC4 and SRSF1 interacting protein 1)
- FN1 (fibronectin 1)
- CBARP (CACN subunit beta associated regulatory protein)
- UNC5B (unc-5 netrin receptor B)
- COL14A1 (collagen type XIV alpha 1 chain)
- ATF3 (activating transcription factor 3)
- CLGN (calmegin)
- DOLK (dolichol kinase)
- PPP1R15A (protein phosphatase 1 regulatory subunit 15A)
- SIPA1L2 (signal induced proliferation associated 1 like 2)
- FIG4 (FIG4 phosphoinositide 5-phosphatase)
- MARCKSL1 (MARCKS like 1)
- FGB (fibrinogen beta chain)
- ZNF771 (zinc finger protein 771)
- TFDP2 (transcription factor Dp-2)
- AZGP1 (alpha-2-glycoprotein 1, zinc-binding)
- POF1B (POF1B actin binding protein)
- GGACT (gamma-glutamylamine cyclotransferase)
- SNTA1 (syntrophin alpha 1)
- NDUFA11 (NADH:ubiquinone oxidoreductase subunit A11)
- FBXL2 (F-box and leucine rich repeat protein 2)
- TCP11L2 (t-complex 11 like 2)
- PLPP3 (phospholipid phosphatase 3)
- ZNF267 (zinc finger protein 267)
- RAB11FIP4 (RAB11 family interacting protein 4)
- CHID1 (chitinase domain containing 1)
- EGFL7 (EGF like domain multiple 7)
- LAMC3 (laminin subunit gamma 3)
- CTHRC1 (collagen triple helix repeat containing 1)
- ZNF195 (zinc finger protein 195)
- TMTC4 (transmembrane O-mannosyltransferase targeting cadherins 4)
- R3HDM2 (R3H domain containing 2)
- ZCCHC24 (zinc finger CCHC-type containing 24)
- FZD1 (frizzled class receptor 1)
- FABP6 (fatty acid binding protein 6)
- PLIN2 (perilipin 2)
- GREB1L (GREB1 like retinoic acid receptor coactivator)
- CRPPA (CDP-L-ribitol pyrophosphorylase A)
- ZSCAN21 (zinc finger and SCAN domain containing 21)
- FTL (ferritin light chain)
- PAQR4 (progestin and adipoQ receptor family member 4)
- ATG4D (autophagy related 4D cysteine peptidase)
- PDE5A (phosphodiesterase 5A)
- ZNF711 (ZFX family zinc finger ZNF711)
- RYBP (RING1 and YY1 binding protein)
- H1-0 (H1.0 linker histone)
- FBXL6 (F-box and leucine rich repeat protein 6)
- PLCD1 (phospholipase C delta 1)
- DDIT4 (DNA damage inducible transcript 4)
- CEP68 (centrosomal protein 68)
- RNF19A (ring finger protein 19A, RBR E3 ubiquitin protein ligase)
- MAP3K1 (mitogen-activated protein kinase kinase kinase 1)
- ISYNA1 (inositol-3-phosphate synthase 1)
- ANKRD46 (ankyrin repeat domain 46)
- ARHGEF17 (Rho guanine nucleotide exchange factor 17)
- RNASE4 (ribonuclease A family member 4)
- FZR1 (fizzy and cell division cycle 20 related 1)
- CEP104 (centrosomal protein 104)
- NDRG2 (NDRG family member 2)
- EPM2AIP1 (EPM2A interacting protein 1)
- SLC43A2 (solute carrier family 43 member 2)
- ARG2 (arginase 2)
- UQCR10 (ubiquinol-cytochrome c reductase, complex III subunit X)
- P4HA2 (prolyl 4-hydroxylase subunit alpha 2)
- CDKN1A (cyclin dependent kinase inhibitor 1A)
- IGF1R (insulin like growth factor 1 receptor)
- HECA (HECA ribonucleoprotein granule regulator)
- SH3BGRL2 (SH3 domain binding glutamate rich protein like 2)
- MIGA2 (mitoguardin 2)
- COQ8A (coenzyme Q8A)
- JRK (Jrk helix-turn-helix protein)
- CPN1 (carboxypeptidase N subunit 1)
- KMT5C (lysine methyltransferase 5C)
- SH2B3 (SH2B adaptor protein 3)
- TP53 (tumor protein p53)
- STARD5 (StAR related lipid transfer domain containing 5)
- KSR1 (kinase suppressor of ras 1)
- F13A1 (coagulation factor XIII A chain)
- MARCKS (myristoylated alanine rich protein kinase C substrate)
- CEP152 (centrosomal protein 152)
- LYST (lysosomal trafficking regulator)
- DENND6A (DENN domain containing 6A)
- LTBP4 (latent transforming growth factor beta binding protein 4)
- RILPL2 (Rab interacting lysosomal protein like 2)
- CAPN6 (calpain 6)
- BDH2 (3-hydroxybutyrate dehydrogenase 2)
- GNPTG (N-acetylglucosamine-1-phosphate transferase subunit gamma)
- ALPK1 (alpha kinase 1)
- CDC37 (cell division cycle 37, HSP90 cochaperone)
- DCAF4 (DDB1 and CUL4 associated factor 4)
- FBXO42 (F-box protein 42)
